Circrna Profile Hypopharyngeal Cancer GSE111423 1
Homo sapiens, Enrichr library RNAseq Automatic GEO Signatures Human

Study: GSE111423
Set type: genes differentially expressed between conditions of a GEO RNA-seq study

Up-regulated or higher (249):
NUP205, NCAPG2, DDX11, MIF, ARTN, ADORA3, CLSTN1, FZD6, DUXAP9, NCAPD2, RHBDD3, SERINC2, H2AC21, MICALL2, WDR90, CCNF, MOCOS, EFNB1, PYGB, LPAR3, TONSL, DKK3, RIMS2, GLI3, SEZ6L2,
PTH2R, TENM2, BBOX1, IGFBP3, IRX2, BMAL2, PTPRK, LAMP3, ZNF282, AL589743.1, LGALS7, PRDM11, ASPM, SOX11, H2AX, GPNMB, TMEM132A, RAPGEF5, RP11-453E17.3, SLC39A7, CDT1, B4GALNT4, SGPP2, UMPS, EGFR,
TMEM97, CHPF, ASIC1, DVL3, MNMIP1, AGRN, CDC20, PCSK9, SLC52A2, LRRC1, PYY2, CEP170B, AMN, NAT14, GCLC, EFNA1, SHCBP1, PDIA5, MYO1B, FRRS1, NGEF, BEX3, ALOX12B, RFWD3, TPRA1,
CSTPP1, GPR161, FAT1, BUB1B, FLYWCH1, MZT2B, CD82, IGSF8, ARHGAP11A, ALG3, MYO19, YIPF2, MMP14, PLXNB3, ATP5MF-PTCD1, GRIN2D, RIN2, PLEKHG4B, GSTP1, PLK1, GABRE, IFI27, USP31, AADACP1, COL7A1,
PYCR1, FSCN1, CCDC134, SPATS2, B4GALT2, EPPK1, HR, RNF168, ITGB4, KCNK1, SHISAL1, ELMO3, PAPLN, CTAGE8, RECQL4, KRT1, PSMD14, IGF2BP3, ZNF543, SCN2A, CHCHD6, TEDC2, CETN2, F8A1, CDH8,
TP63, NRARP, CENPF, KRT17P2, LAMA3, CCL24, TROAP, H4C2, PHB1P6, PPP1R13B, AFAP1L2, FBXO2, STMN1, KIF2C, SPC24, RP5-1059H15.1, MDK, RAG1, DSG2, IFT140, KRT17, CDH3, PLEKHG5, TSPAN1, PSD3,
SQLE, ATR, GTSE1, HOXA10, KRT16, C21orf58, SLC2A1, PEDS1-UBE2V1, DNASE2, MCM2, B4GALNT1, SMO, RNF152, AURKB, TMEM63C, CASK, CIP2A, TOP1MT, KIFC2, TMTC3, SLC44A5, TDRD5, KREMEN2, CCSER1, NCS1,
PRC1, MAGEF1, MYBL2, PAQR4, E2F1, RP11-313P13.4, RBBP8, RAB26, KLHDC7B, MYO1D, LRATD1, HMG20B, PTK7, BMP7, LAMB3, BNC1, PRAME, NSD2, DHCR7, BRAT1, COL4A5, SLC12A8, TMEM39A, DLG1, PLXNA1,
SOX12, ITGA6, FBXL19, LAMC2, LPIN3, CCDC146, IQGAP3, KRT75, CFAP47, SMPD4P1, POMZP3, MELTF, MTHFD2L, CHAF1A, ZNF275, CD109, PMS2P6, KIF4A, COL27A1, DCBLD1, DDR1, TRIM59, EBF4, PDK1, BOLA2B,
F11R, FABP5, CYP51A1, CLDN1, FGD6, NCK1, CDCA4, CDCA5, VANGL2, MAGED4, FAM3C2P, MMP12, CDH24, TRIP13, CHTF18, KRT6B, PRAP1, MAPK6, PLCH2, H2AC25, SPAG5, KNSTRN, KIFC1, IGSF3

Down-regulated or lower (250):
ABCA10, ABCA8, ABLIM2, ABLIM3, AC018755.18, ACAA2, ACKR1, ACOX1, ADAMTS15, ADAMTS8, ADAMTS9, ADAMTSL4, ADGRB3, ADGRE5, ADRA2A, AIF1, ALOX5, ANGPTL1, ANK2, ANKRD44, ANXA11, AOAH, AP1S2, APBB1, APBB1IP,
APOL3, AR, ARHGAP20, ARHGAP30, ARHGDIB, ARHGEF6, ARRB2, ATG16L2, ATP8A1, BCL3, BEST1, BMAL1, BORCS7-ASMT, BP-2189O9.2, C1orf115, C5AR1, C7, C9orf72, CAB39L, CARD8, CCL2, CCN5, CCR1, CD1D, CD300LB,
CD302, CD93, CEACAM1, CFP, CHD1, CHRDL1, COBL, COL4A3, CPPED1, CR1, CSF2RB, CSF3R, CSNK1D, CST7, CTD-3088G3.8, CTSS, CXCL12, CYP1B1, CYRIA, CYTH4, DHH, DIAPH1, DIPK2B, DNM3, DOK3,
DPEP2, DUSP22, DYSF, EBF3, ECSCR, EHD1, EIF4A3, ENPP2, EREG, FAM20A, FAM78A, FCGR1A, FCGR2B, FCGRT, FCN1, FERMT3, FES, FGL2, FGR, FMNL1, FYCO1, GAB3, GALNT16, GFPT2, GIMAP4,
GLI1, GLIPR2, GNA14, GPAT2, GPC3, GRAMD1B, HACD4, HCK, HK3, HMOX1, HRH2, HSPB8, HYPK, IL1R1, IL1R2, IL6R, ITGAM, ITGAX, ITGB2, JAML, JAZF1, KAT2B, LAT2, LCP1, LCP2,
LILRA1, LILRA5, LILRA6, LILRB2, LILRB3, LLNLF-176F2.1, LMO2, LPIN1, LPIN2, LPXN, LRRC20, LRRC25, LRRFIP2, LYVE1, MAP2K3, MAP3K8, MAPKAPK3, MAPT, MEDAG, MEFV, MEOX1, METRNL, MLLT11, MTMR10, MXD1,
MYD88, MYO1F, NABP1, NAIP, NCF4, NDRG2, NDST2, NDUFC1, NFAM1, NFATC2, NFIB, NOVA1, NPR1, NRG2, OSR1, PALM2AKAP2, PALMD, PCDH9, PDE1B, PGM5, PHOSPHO1, PI16, PIM1, PLEK, PLXNA4,
PPM1M, PPP1R3C, PPP2R2A, PRKCB, PSTPIP1, PTAFR, PTGER2, PTGIS, PTPRC, PTPRJ, PXK, PZP, RAB8B, RAF1, RALGAPA2, RAP1A, RARA, RASA4, RASA4B, RASGRP4, RASSF2, RASSF5, RBM44, RELT, RIN3,
RIPOR2, RNF180, RP11-1280N14.3, RP11-574E24.3, RRAGD, RSRP1, SBNO2, SCN3B, SECTM1, SELL, SELPLG, SEMA6B, SERPINA1, SESN2, SH3KBP1, SIGLEC7, SIGLEC9, SIRPB2, SLAIN1, SLC16A7, SLC24A4, SLC43A2, SORL1, SORT1, SP110,
SPI1, STAT3, STEAP4, STIMATE-MUSTN1, STK10, SV2B, SYNE1, SYNPO2L, TLE4, TLR4, TLR8, TMEM170B, TNFRSF10C, TNFRSF1B, TNFSF14, TRGC2, TRPM6, TYROBP, UBASH3B, UNC13C, UNC5A, WAS, ZCCHC24, ZEB2, ZRSR2P1
